Organism: Homo sapiens
Source: Harmonizome dataset LINCS L1000 CMAP Signatures of Differentially Expressed Genes for Small Molecules
Set type: small molecule perturbation
Association: gene-small molecule associations by differential expression of gene following small molecule perturbation
Measurement: gene expression by L1000 assay

Increased expression (136):
- HNRNPDL (heterogeneous nuclear ribonucleoprotein D like)
- CXCL2 (C-X-C motif chemokine ligand 2)
- CTH (cystathionine gamma-lyase)
- DDIT3 (DNA damage inducible transcript 3)
- ATF3 (activating transcription factor 3)
- SNX13 (sorting nexin 13)
- PEG3 (paternally expressed 3)
- GATA6 (GATA binding protein 6)
- CHIC2 (cysteine rich hydrophobic domain 2)
- FOSL2 (FOS like 2, AP-1 transcription factor subunit)
- ADH1B (alcohol dehydrogenase 1B (class I), beta polypeptide)
- FGG (fibrinogen gamma chain)
- GREB1 (growth regulating estrogen receptor binding 1)
- ASS1 (argininosuccinate synthase 1)
- TRDV3 (T cell receptor delta variable 3)
- ZC3H12A (zinc finger CCCH-type containing 12A)
- KLHL21 (kelch like family member 21)
- COL1A1 (collagen type I alpha 1 chain)
- BIRC3 (baculoviral IAP repeat containing 3)
- 1060P11.3
- H1-2 (H1.2 linker histone, cluster member)
- RRP12 (ribosomal RNA processing 12 homolog)
- ZNF331 (zinc finger protein 331)
- ASPN (asporin)
- C7 (complement C7)
- ICAM1 (intercellular adhesion molecule 1)
- PPP1R15A (protein phosphatase 1 regulatory subunit 15A)
- CCND2 (cyclin D2)
- PFKFB3 (6-phosphofructo-2-kinase/fructose-2,6-biphosphatase 3)
- DDX21 (DExD-box helicase 21)
- IL6 (interleukin 6)
- RRAD (RRAD, Ras related glycolysis inhibitor and calcium channel regulator)
- PLAU (plasminogen activator, urokinase)
- AREG (amphiregulin)
- ASNS (asparagine synthetase (glutamine-hydrolyzing))
- TRD (T cell receptor delta locus)
- IRS1 (insulin receptor substrate 1)
- CCL20 (C-C motif chemokine ligand 20)
- TFRC (transferrin receptor)
- NRIP1 (nuclear receptor interacting protein 1)
- SMAD3 (SMAD family member 3)
- MIR22HG (MIR22 host gene)
- GADD45B (growth arrest and DNA damage inducible beta)
- MYC (MYC proto-oncogene, bHLH transcription factor)
- STC2 (stanniocalcin 2)
- CD55 (CD55 molecule (Cromer blood group))
- SOD2 (superoxide dismutase 2)
- CX3CL1 (C-X3-C motif chemokine ligand 1)
- MYRF (myelin regulatory factor)
- QPCT (glutaminyl-peptide cyclotransferase)
- PTX3 (pentraxin 3)
- FGFR2 (fibroblast growth factor receptor 2)
- BTG3 (BTG anti-proliferation factor 3)
- DDIT4 (DNA damage inducible transcript 4)
- FOSB (FosB proto-oncogene, AP-1 transcription factor subunit)
- EGR1 (early growth response 1)
- PEG10 (paternally expressed 10)
- CDKN1A (cyclin dependent kinase inhibitor 1A)
- CHI3L1 (chitinase 3 like 1)
- JUN (Jun proto-oncogene, AP-1 transcription factor subunit)
- BTG2 (BTG anti-proliferation factor 2)
- SIK1 (salt inducible kinase 1)
- FHL2 (four and a half LIM domains 2)
- TMPRSS3 (transmembrane serine protease 3)
- EGR2 (early growth response 2)
- SNAI2 (snail family transcriptional repressor 2)
- CXCL1 (C-X-C motif chemokine ligand 1)
- NR4A2 (nuclear receptor subfamily 4 group A member 2)
- PIM1 (Pim-1 proto-oncogene, serine/threonine kinase)
- CXCL8 (C-X-C motif chemokine ligand 8)
- IL7R (interleukin 7 receptor)
- MXI1 (MAX interactor 1, dimerization protein)
- BMP2 (bone morphogenetic protein 2)
- ARHGEF2 (Rho/Rac guanine nucleotide exchange factor 2)
- TNFAIP3 (TNF alpha induced protein 3)
- TGIF1 (TGFB induced factor homeobox 1)
- GADD45A (growth arrest and DNA damage inducible alpha)
- PCK2 (phosphoenolpyruvate carboxykinase 2, mitochondrial)
- APOH (apolipoprotein H)
- NR4A1 (nuclear receptor subfamily 4 group A member 1)
- ADM (adrenomedullin)
- IRS2 (insulin receptor substrate 2)
- JUNB (JunB proto-oncogene, AP-1 transcription factor subunit)
- IL1R1 (interleukin 1 receptor type 1)
- TNIP1 (TNFAIP3 interacting protein 1)
- MT1X (metallothionein 1X)
- ZFP36 (ZFP36 zinc finger CCCH-type)
- IER3 (immediate early response 3)
- COL14A1 (collagen type XIV alpha 1 chain)
- LGALS3 (galectin 3)
- CCN1 (cellular communication network factor 1)
- RGS2 (regulator of G protein signaling 2)
- TUFT1 (tuftelin 1)
- SGK1 (serum/glucocorticoid regulated kinase 1)
- C4BPA (complement component 4 binding protein alpha)
- CDC42EP3 (CDC42 effector protein 3)
- ETS1 (ETS proto-oncogene 1, transcription factor)
- IER5 (immediate early response 5)
- COL5A2 (collagen type V alpha 2 chain)
- WTAP (WT1 associated protein)
- AHNAK (AHNAK nucleoprotein)
- PER1 (period circadian regulator 1)
- FOS (Fos proto-oncogene, AP-1 transcription factor subunit)
- SELE (selectin E)
- DUSP1 (dual specificity phosphatase 1)
- INSIG1 (insulin induced gene 1)
- CEBPB (CCAAT enhancer binding protein beta)
- SAT1 (spermidine/spermine N1-acetyltransferase 1)
- IRF1 (interferon regulatory factor 1)
- DCN (decorin)
- ARHGAP29 (Rho GTPase activating protein 29)
- TGFBR3 (transforming growth factor beta receptor 3)
- RELB (RELB proto-oncogene, NF-kB subunit)
- MAFF (MAF bZIP transcription factor F)
- TIPARP (TCDD inducible poly(ADP-ribose) polymerase)
- NR4A3 (nuclear receptor subfamily 4 group A member 3)
- LIF (LIF interleukin 6 family cytokine)
- KLF6 (KLF transcription factor 6)
- PMAIP1 (phorbol-12-myristate-13-acetate-induced protein 1)
- LDLR (low density lipoprotein receptor)
- CHI3L2 (chitinase 3 like 2)
- G0S2 (G0/G1 switch 2)
- CEBPD (CCAAT enhancer binding protein delta)
- ODC1 (ornithine decarboxylase 1)
- NFKBIA (NFKB inhibitor alpha)
- BTG1 (BTG anti-proliferation factor 1)
- CXCL3 (C-X-C motif chemokine ligand 3)
- VTCN1 (V-set domain containing T cell activation inhibitor 1)
- CCL2 (C-C motif chemokine ligand 2)
- MMP9 (matrix metallopeptidase 9)
- PDGFA (platelet derived growth factor subunit A)
- SLC2A3 (solute carrier family 2 member 3)
- DUSP5 (dual specificity phosphatase 5)
- ARID5B (AT-rich interaction domain 5B)
- HSPA2 (heat shock protein family A (Hsp70) member 2)
- RRAS2 (RAS related 2)

Decreased expression (38):
- KIF20A (kinesin family member 20A)
- HLA-DRA (major histocompatibility complex, class II, DR alpha)
- CEACAM5 (CEA cell adhesion molecule 5)
- S100A7 (S100 calcium binding protein A7)
- PROM1 (prominin 1)
- TUBB (tubulin beta class I)
- CAPRIN1 (cell cycle associated protein 1)
- CLTC (clathrin heavy chain)
- DPYSL2 (dihydropyrimidinase like 2)
- SLC16A3 (solute carrier family 16 member 3)
- SEPHS1 (selenophosphate synthetase 1)
- PKM (pyruvate kinase M1/2)
- TRAPPC3 (trafficking protein particle complex subunit 3)
- SLC26A2 (solute carrier family 26 member 2)
- HLTF (helicase like transcription factor)
- HSPA8 (heat shock protein family A (Hsp70) member 8)
- ASCL1 (achaete-scute family bHLH transcription factor 1)
- HS3ST1 (heparan sulfate-glucosamine 3-sulfotransferase 1)
- TBC1D16 (TBC1 domain family member 16)
- MEGF9 (multiple EGF like domains 9)
- ERBB3 (erb-b2 receptor tyrosine kinase 3)
- IMPA2 (inositol monophosphatase 2)
- VCAN (versican)
- DAG1 (dystroglycan 1)
- CBR3 (carbonyl reductase 3)
- KIF14 (kinesin family member 14)
- CCNF (cyclin F)
- SEL1L3 (SEL1L family member 3)
- ENPP2 (ectonucleotide pyrophosphatase/phosphodiesterase 2)
- TNFSF10 (TNF superfamily member 10)
- GTSE1 (G2 and S-phase expressed 1)
- AMACR (alpha-methylacyl-CoA racemase)
- CA12 (carbonic anhydrase 12)
- PPARG (peroxisome proliferator activated receptor gamma)
- CCND1 (cyclin D1)
- PLK1 (polo like kinase 1)
- TSPAN3 (tetraspanin 3)
- VDAC1 (voltage dependent anion channel 1)

Gene set: BRD-K58306044_-666_A375_6.0_h_10.0_um
